Organism: Homo sapiens
Source: Enrichr library LINCS L1000 Chem Pert
Set type: genes differentially expressed after treatment with a drug or compound
Resource: https://clue.io/

Up-regulated or higher (42):
ADCY2, MELK, CCDC59, KAT7, BHMT, NR4A3, OR10H2, NRG1, C5, PHGDH, DOCK6, JAK1, CD44, IER3IP1, PRCP, ATAD2, KIAA0319L, CYP2W1, HNF4G, AP2S1, SUV39H1, IGHM, MTHFD2, DICER1, IMPG1,
LIMCH1, GPAA1, TCP10L3, EID1, HSPH1, ECPAS, UTP14A, C11orf71, HNRNPA3, NR0B2, KIF18B, HSP90B1, CEP85, ZNF586, BTF3P11, ST3GAL6, ATP2B3

Down-regulated or lower (74):
ABCA6, AK2, AKR1C1, APBB2, APMAP, APOC1, AQP1, ARHGAP25, ARID5B, ARIH2, ARPC2, ATP2B1, ATXN10, ATXN7L1, B3GALT1, BEX4, BHLHE40, BLMH, BMP1, BNC2, CACNB1, CARMIL1, CASP10, CCL18, CDC14B,
CEACAM5, CENPS, CHN2, CLDN7, CLPX, COIL, COPB2, CRYZ, CTSD, CYFIP2, DCAF8, DDR1, DOCK9, DSP, EHD1, EIF1AX, ELF5, ELK4, EMC7, ENPP1, ERN1, FAIM, FAM131B, FAT1, FGF4,
FMO2, GNPDA1, HLA-DRA, HOXD10, IARS2, IDUA, IQGAP1, ITGB3BP, NALF2, PHKB, PLEKHH3, PPP2R5D, PSPH, RECK, SMNDC1, SPAG7, TMEM230, TNFRSF21, ZNF783, ZNF79, ZNF862, ZNHIT2, ZNHIT3, ZNHIT6

Set: CPC004 HCC515 6H-piplartine-10.0
